Gene list: knockdownofESR1 GSE18431 mcf7:326
Species: Homo sapiens
Database: Enrichr library MCF7 Perturbations from GEO
Study: GSE18431
Set type: genes differentially expressed in MCF7 cells after a perturbation
Resource: http://www.ncbi.nlm.nih.gov/geo/

Up-regulated or higher (299):
CHCHD1, GGT6, S100A16, SP110, UBL3, CADM1, RNF144A, SNAR-A1, ZC3HAV1, GALNT18, SLC25A4, PAQR7, C18ORF21, SFXN1, KRT7, KRT81, FCMR, LRFN4, ISG15, TRIM47, MT1F, PLAAT4, TAP2, EIF2AK2, MT1G,
LAMB1, PGM5, CTNND2, ACAT1, ADORA2B, PARP14, ACTG2, TSLIG2, LYSMD2, SP100, CEMIP2, NACC2, AMDHD2, ORAI1, MARCKS, GRPEL2, SAT2, CPE, MOV10, EXOG, DHX58, APOOL, MID1IP1, OAS1, XAF1,
SMCO4, FAR2, LAP3, FAT1, GBP1, GATB, CMTM8, LGALS3BP, IFIH1, LMCD1, PTPRM, TGM1, TENM3, MPHOSPH6, RRM2, CX3CL1, APOE, NPM3, PARP12, SLC23A3, SYT17, WWC3, RIGI, TCHHL1, SLC18B1,
FJX1, INSYN1, IFI44L, MRPL12, BST2, VPS26B, IFNB1, FAM241B, NFIX, S100A14, MRPL2, NUPR1, PSTPIP2, SMYD3, SLC31A2, RFTN1, TENT5C, ITPRIPL2, ADRA1D, PALS1, KRT17, S100A8, TLCD1, PLSCR1, DEGS1,
SUSD2, IFIT3, MTHFD1L, RRAGD, REC8, NEU4, TACC1, CRABP1, DOHH, IFI35, PSMB10, ASS1, PSMB9, CLUH, ISG20, QDPR, IRF1, SRXN1, MAFA, CYP2J2, LPIN1, TXNRD1, RRP12, PTS, RPS7,
VAV2, TIMM9, ASNS, SAMD9, IFI44, CLDN7, BRI3, HSPB8, MYO1B, SH3BP4, PREX1, STAT1, TRIB3, NMI, FBXO28, EFHD1, VASN, ACSL1, LYPD3, GPNMB, TMEM140, MTHFD2, DOCK5, KRT86, ERGIC1,
LRFN5, KLF13, NABP1, RHOD, SAMD4A, VGF, SLC41A2, HELZ2, PARP9, TMEM126A, CHCHD10, IFI30, CDK6, ABCD1, SENP5, NEU1, RETSAT, MT2A, COL5A1, PARP10, DHRS2, TRIM21, SLC7A11, ZCCHC3, EPB41L5,
OSBPL10, BGN, HRK, ANXA3, IFITM2, TENT5B, PSAT1, SORL1, CCL5, OASL, S100A9, IFIT5, FASTKD5, DPH3, MSANTD4, IFITM1, MX1, ADM2, CLDN1, EMG1, GABBR2, PLEKHA4, TAP1, UBASH3B, REXO2,
IFITM3, GAL, PRLR, LAMP3, IFIT2, MRPL1, LY6E, DCAF4, TRIM56, SNORD13, HCP5, QPRT, PLAU, UBA7, ADIPOR2, DDX60, MICOS13, HERC5, RSAD2, ARHGEF6, C9orf152, OAS2, AUTS2, NUAK2, MLKL,
PHGDH, SYT12, TNFRSF11B, CKMT1B, RASL11B, WARS1, AVEN, ABCB10, ENPP5, ZNF354A, LOC642852, SNORA25, ALDH3B2, SCARNA9, PXMP4, SHFL, CMPK2, STX3, NRP1, BTC, SGMS2, TIMM8B, EFEMP1, CKMT1A, ZBTB9,
SEL1L3, DLX1, IGFL1, KREMEN2, TM4SF1, IRF9, TMEM135, OAS3, SCO2, FAM163A, CDA, SLC15A3, TNFRSF12A, IFNL1, IFI6, N4BP3, MT1A, SERTAD4, PHLDB2, UBAP2L, VTCN1, DLAT, SLC16A6, PPARGC1B, INHBB,
COMTD1, IRF7, LOC100419583, SH3TC1, SLC7A5, SLC3A2, MED28, IFI27, ANXA6, LARS2, S100A10, GRAMD2A, HERC6, UBE2L6, IGSF3, ESRRA, POGLUT3, HLA-B, IFIT1, ZNF202, MX2, TLCD5, ODC1, MT1X

Down-regulated or lower (300):
ABTB1 ACKR3 ACO1 ACP6 ADAMTS19 ADAP1 ADCY1 AGR2 AGR3 AKR1C3 AKR1C4 ALDH3A1 ANG ANKRD33 AOX1 APOD ARHGAP33 ARHGAP44 ARHGEF19 ARL6IP5 ARMCX1 ARMCX2 ARMCX6 ASB13 ASB9
ASCL1 ATP11B AXIN2 BEX2 BHLHE41 BNIP3L BOK BPIFB1 BRINP2 BTG2 BTG3 C5 CA12 CA2 CA4 CACNB3 CALCR CAPN13 CAPN5 CAPN9 CAPS CASTOR3P CCDC106 CCDC74A CCDC92
CCN2 CCND1 CD44 CDH26 CDK19 CHPT1 CHSY1 CITED4 COCH CSRP2 CTSD CUEDC1 CXCL12 CXCL8 CXXC5 CYP1B1 DACH1 DCAKD DCPH1 DEFB4A DOCK10 DOCK8 DOCK8-AS1 DPY19L1 DPYSL2
DUSP1 EFNB2 EFNB3 EGLN3 EGR1 EGR2 EIF2AK1 ELAPOR2 ELF3 ELOVL2 ENTREP1 ESR1 EVL FADS1 FAM133A FAM50A FBP1 FIMP1 FKBP4 FLNB FOS FOSB FOXC1 FSCN1 GAD1
GALM GALNT4 GBP2 GFRA1 GGH GJA1 GLA GLDN GNAI2 GNG4 GPER1 GPR137 GPR68 GPX2 H3-3B HADH HES1 HEY2 HIF1A HLA-DRB5 HMGB1 HNRNPA1P10 HNRNPA1P33 HOTAIR HS3ST3A1
HSDL2 HSPA1A ID1 ID4 IDH1 IER3 IGFBP3 IGFBP4 IGSF1 ILDR1 INAVA IQCN ISOC1 JARID2 JUND KCNJ8 KLF5 KLF9 KLHL13 KLHL24 KLK11 LCN2 LINC00997 LINC01291 LRP3
LRRC49 LSM14A LXN LYN MAFB MALL MAOA MAPK3 MBOAT7 MEIS1 MFGE8 MICB MLF1 MPPED2 MTURN MUC1 MYC MYOF NAPRT NBEA NBL1 NCAM2 NDRG1 NECAB1 NIM1K
NQO1 NR2F2 NRAD1 NREP NRIP1 NRM NUDT18 OLFML2A OPN3 PAK1 PAM PCP4 PDGFC PDGFRL PDK3 PDK4 PGR PHLDA1 PIAS3 PIK3IP1 PIM1 PKIA PLA2G10 PLAAT3 PLEKHS1
PMAIP1 POC1B POLR3GL PPM1D PPP1R15A PPP1R3C PPP3CA-DT PRKD1 PRSS23 PTGR1 PTMA PYGL RAB30 RAB31 RAD23B RAMP3 RAP2A RAPGEFL1 RBM14 RGCC RHOBTB3 RNASE4 RNF150 RPL22 RUBCNL
S100P SATB2 SCIN SCNN1A SDCBP SELENBP1 SEMA6A SERPINA5 SFXN2 SGK1 SH3BGRL2 SH3GLB2 SH3RF2 SLC12A2 SLC16A3 SLC38A2 SLC44A1 SLFN11 SLIT2 SLITRK4 SMIM14 SNX7 SOX2 SOX21 SOX3
SOX4 SOX9 SPC24 SPOCD1 SPTSSB SRRM1 SRSF6 SSPN ST3GAL5 STAT6 STAU2 STC1 STC2 SULF1 SUPT4H1 SYBU SYTL4 TBC1D2 TBC1D9 TEAD2 TFPI2 TGFBI TIPARP TLE4 TMEM26
TMEM64 TMEM9 TMEM91 TNFSF10 TRIB1 TRIM31 TSPAN12 TST TUBB2B TXNDC12 TYRP1 UBD UGCG UGDH UPK1A VEZF1 VMP1 YPEL2 ZFP36 ZFP36L1 ZNF185 ZNF358 ZNF428 ZNF615 ZNF827
